Organism: Homo sapiens
Source: Enrichr library LINCS L1000 Chem Pert
Set type: genes differentially expressed after treatment with a drug or compound
Resource: https://clue.io/

Up-regulated or higher (115):
AAGAB, AAK1, AASS, ADAM8, ADCY1, AGO2, AK2, ALDH9A1, ANKRA2, ANO10, AP2S1, APBB1, APOA1, APOBEC3G, APOE, ARID5B, ATF1, ATN1, ATP2B1, BABAM2, BCL10, C1QA, C1QB, C2CD2L, CA14,
CACNG4, CACNG5, CAPN9, CAPRIN1, CCNA2, CCND2, CDH15, CDHR1, CEP68, CHMP1B, CLCN7, CLDN7, CLEC1B, CLEC2B, CLU, CMKLR1, COPZ2, CTTN, CYB5B, CYP3A43, DBI, DCLK1, DDX28, DLEC1, DNAI2,
DNTTIP2, DTL, E2F2, EDEM3, EIF4B, ENSA, EPHA3, EPS8L1, ERLIN1, ESD, ESR1, ETV2, FN1, FOXC2, FOXG1, GAA, GLUL, HNF4G, HNRNPH3, HOMER2, HRC, HSP90B1, HTR5A, IDUA, ITM2B,
JPT2, KCND3, KIF14, KIF18B, KNG1, L1CAM, LAP3, LILRA5, LINC00472, MAP4K5, MELK, MIA2, MPIG6B, NPY, NQO1, NRG1, NTRK2, OGT, PIH1D1, PKP3, PNOC, PPP1R12B, PPP1R13L, PPP1R9A, PTK2B,
RNH1, SLC75A1, SPAG7, STUM, STX1A, SYNGR3, TBC1D1, TP53, TPI1, TSPAN3, UBE2C, WASHC3, ZWINT, ZXDB, ZXDC

Down-regulated or lower (107):
CPE, UBE3C, RPL39L, IPO13, NRAS, MTERF3, FLI1, HCG4B, CPNE3, CAPRIN2, GRAMD4, FOLR1, DDX6, TDRD3, WSB1, NR0B2, ARID5A, GAD1, TNIP1, NIPSNAP2, NIBAN1, APBA2, PRKCI, RIGI, CRISP3,
KCNH4, BTF3P11, ALDH4A1, NCK2, ADD1, NRG1, CMPK1, APOBEC3A, EYA2, CLK2, PRR16, CRK, PRKACA, BLNK, ETF1, CPNE6, MSH6, SMNDC1, GH1, ETV6, GATA3, CPEB1, ATP8B2, GABRE, CTAG2,
PAICS, ARNT, FLNB, ELF4, ACOT7, DKC1, BAZ1B, DOCK9, EFHD1, MSX1, BMP1, CYP1A2, BLOC1S1, F2R, EXTL3, COBLL1, EFCAB14, ABHD2, NABP2, GART, EDA, DPP6, LDAH, CSNK1E, CTTN,
CTNNA1, HSPA1A, CAPN2, GUCY1A1, TRMT13, SYPL1, RRP8, CD80, ATP6V0A2, BZW1, COASY, DNAJB1, LINC00652, BCAT1, CLK4, CHKA, ELP6, CNTNAP1, HESX1, LOC100499177, EIF1, JADE2, ARF1, CHST15, CORIN,
ZMYM2, ARL6IP4, CCPG1, TMEM242, MRPL19, NPAS2, CR2

Set: CPC006 PL21 6H-BRD-K37865504-10.0
